# GSE125782 0 V 2 GLUTAMINE MOUSE

Organism: Mus musculus
Source: Enrichr library RummaGEO DrugPerturbations 2025
Set type: genes differentially expressed after treatment with a drug or compound
Resource: https://rummageo.com/

Up-regulated or higher (858):
Ccdc6, Ndufs3, Maff, Abhd12, Ldhb, Plekhg2, Fez2, Nelfcd, Set, Mtrfr, Rhod, Pde10a, Atrn, Blvra, Lpin2, Tmem231, Uap1l1, Bcl9, Zfp770, Ptprn, Hoxd4, Farp1, Cdan1, Elk3, Ak3,
Ube2h, Ints3, Ndufaf1, Wnt7a, Mboat7, Fbxo21, Arhgap21, Trmt6, Vkorc1l1, Myh10, Sspn, Tm4sf1, Clcn7, Acacb, Arhgap19, Cd63, Tnfrsf11a, Gla, Zfp629, Fam171a1, Plcg1, Mcm10, Reps1, Dnmt3a, Frmd4a,
Sdc3, Mgat3, Myo1c, Haus1, Olfml2b, Stat6, Ctnnd1, Sesn3, Tmem131l, Ywhab, Matcap1, Stam2, Ankrd52, Ap2a2, Fads2, Cubn, Micall1, Rnf24, Anapc1, Creg1, Psme2, Pak1, Gxylt1, Polr2a, Pard6b,
Snx24, ZNF280B, Ttc28, Nck2, Xrcc1, Trpm7, Fancb, Zc4h2, Fbh1, Pdia3, Barx1, Fam114a1, Spg11, Hycc1, Ston1, Plekhg3, Limk2, Hipk3, Ss18, Rpl6, Pak4, Vezt, Fam107b, Dennd2a, Sgo1,
Anxa6, Gsn, Zwint, Anxa1, Mark4, Gnptab, Tnrc18, Cdr2l, Foxg1, Cemip2, Rassf8, Fhdc1, AW554918, Emp1, Zfp365, Plxnd1, Garin1b, Rtkn2, Rhob, Maged1, Lipa, D5Ertd579e, Gps2, Gle1, Rpusd1,
Tbc1d1, Elmo2, Usp32, Dchs2, Atf7ip, Samd5, Tubb4b, Ssh1, Midn, Sort1, Cbarp, Flot1, Zfp462, Actn4, Tsc22d1, Ttc9c, Shisa5, Plb1, Mcm8, Socs5, Nr2f2, Magi3, Ccn2, Trim28, Npr2,
Crk, Smox, Entrep1, Ltbp1, Nars1, Alms1, Tnfrsf21, Bicc1, Dhx57, Sdc4, Chd4, Tbc1d16, Tcf7l1, Foxp4, S100a11, Wdr81, Trim56, Dclk2, Zfp354c, Zbtb24, F2rl1, Utp3, Stxbp5, Mtmr10, Secisbp2l,
Prob1, Parva, Slc12a2, Cenpf, Lrp4, Pitpna, Smcr8, Cndp2, Prkag2, Plaur, Hat1, Nsmf, Pip4k2a, Cul7, Brpf3, Ttc21b, Flt1, Baz2a, Kntc1, Mavs, Atp5f1a, Plp2, Klhdc8a, Mtcl2, Nhsl1,
Epb41l4a, Raly, Ahsa1, Eef1a1, Serpinh1, Wdr62, Stx11, Ablim1, Nptxr, Psmb6, Mfap3, Mn1, Steap2, Pcyox1, Tyro3, Ckap5, Cobll1, Dsel, Zfp318, Knl1, Pde3b, Aurka, Zfp697, Pip4k2b, Sema3a,
Cct2, Igfbp3, Wdr1, Pcolce, Sufu, Ppp2ca, Ptgfrn, Itga3, Asap1, Ppp1r26, Stim1, Slc25a17, Src, Igf1r, Ccdc157, Tedc1, Siae, Gm2a, Cirbp, Enah, KIAA0930, Ccnd1, Mmd, Rab13, Sptan1,
Clip3, Atp6v0a2, Arhgap12, Snx19, Vangl2, Brca1, Hip1, Pnkd, Kif18b, Tnfaip1, Havcr2, Rras2, Suv39h1, Pgrmc1, Rnf181, Fgd3, Ptgs1, Pld1, Gzf1, Supt6, Paox, Col7a1, Thbs1, Peak1, Sema3e,
Taf4, Lamb1, Cpt1c, Nipal1, Mpg, Npnt, Ccnf, Klf5, Rnf114, Fgf2, Myo7a, Kif3b, Setx, Tmsb4x, Kcnh2, Tfip11, Ctnnbl1, Ccdc15, Zbtb46, Cgnl1, Fndc4, Ptprk, Abcg2, Slc43a3, Marchf9,
Baz1a, Haspin, Hmga2, Psma7, Crot, Idh3b, Tmem127, Tubb4a, Aqr, Slc39a6, F2r, Thsd7a, Nthl1, Nucb1, Piezo2, Prkg2, Ciao1, Sulf1, Sipa1l1, Efna3, Pdlim2, Oxct1, Bdnf, Gpatch8, Tubgcp2,
Stard9, Lxn, Rac1, Card10, Pip4k2c, Kank2, Plekhh2, Nfkb2, Etv4, Apcdd1, Arhgap42, Ccng1, Cd109, Lrp1, Tmem87b, Cdc7, Fbln2, Prdx4, Rtel1, Aldh7a1, Cct5, Fchsd1, Clcn5, Tpp1, Efnb2,
Adgrl3, Kif20a, Coro1b, Cttn, Ncoa3, Cpd, Tapbp, Prr13, Nup107, Ap2a1, Usp30, Ndufv2, Sec23b, Nup98, Hspa14, Mybl2, Nsmce1, Pwwp3a, Jdp2, Has2, Lpl, Rnf10, Aatf, Rgs10, Fastkd5,
Rab27b, Prkab1, Flywch1, Efna5, Rnf6, Tnrc6a, Wdr24, Myh9, Cntrob, Lrrc8c, Il18rap, Nherf1, Impact, Sgpl1, Haus2, Mdh1, Auts2, Qdpr, Flnc, Lama5, Zmynd8, Ctsd, Mical2, Mcts2, Spred2,
Srgap2, Zfp41, Srgap1, Cdc42ep1, Git2, Tle4, Cdh2, Lrrc59, Sgms2, Ssrp1, Pcdh7, Grb14, Lima1, Odf2, Afdn, Cav1, Slc29a3, Gabra4, Cxadr, Bmp1, Dlg4, Pbdc1, Traf7, Zfp24, Rp2,
Col11a1, Ppargc1a, Clptm1, Fgfr1, Gpkow, Tead1, Rnf8, Spry2, Sparc, Stau1, Masp1, Etv5, Arid5b, Trrap, Prc1, Rpn1, Cep120, Camkk1, Cxcl12, Cpne2, Zcwpw1, Ticrr, Setbp1, Npr3, Trim26,
Atp6v1f, St3gal5, Axl, Mlh3, Gusb, Frmd6, Amotl2, Lpar6, Pura, Dlx1, Cd151, Iqsec2, Plekhb2, Ly6e, Gnai2, Lasp1, Washc1, Anxa3, Actb, Ppp4r1, Ckap2l, Evc, Tceanc2, Hsd17b12, Phex,
Actg1, Golm2, Wwc2, Pgm1, Myo1d, Pofut1, Usp22, Klhl22, Dusp16, Sh3rf2, Pdhx, Cuedc2, Nectin2, Fryl, Pmpcb, Prr11, Usp8, Wwc1, Asxl1, Fzd6, Nacc2, Baiap2l1, Cux1, Tmem120a, Osbpl7,
Atp6v0e2, Tns1, Mlf2, Ergic3, Thop1, Snrpb2, Zfp57, Cenpa, Csnk2b, Npr1, Stk4, Pias2, Kif21a, Sulf2, Plk1, Smad4, Man2a1, Dlk1, Marcks, Cdk17, Rell1, Adcyap1r1, Hsph1, Msh2, Zfp512b,
Ogfr, Dtx3, Phldb2, Ddah1, Hdac7, Kif3a, Itprid2, Irf2bpl, Fignl1, Vasp, Nphp1, Cystm1, Cldn12, Wnk1, Epha4, Akap12, Galk2, Igbp1, Zfhx4, Slamf9, Itgav, Zfp652, Zfp704, Slc43a2, Nrp1,
Nav2, Rpn2, Nf2, Ank3, Ahnak2, Utp6, Gata4, Arl4c, Uba1, Zmat2, Plcxd2, Rabepk, Tpx2, Cep164, Ltbp4, Rcn1, Heca, Thbs2, Satb1, Rab31, Rbm47, Cse1l, Add3, Trim66, Traf4,
Pcolce2, Tsc2, Tead3, Cyth3, Tpcn1, Iqce, Rab3ip, Cep250, Arhgdib, Vps33a, Nmt2, Isyna1, Lmnb1, Sh3bp5, Specc1, Cdk2, Pcyt2, Ppil1, Vav2, Iqgap1, Mospd3, Mip, Tgfb1, Pde5a, Psmc3,
Top2a, Dgke, Jag1, Entrep3, Cacnb3, Capn2, Zfp422, Hoxd8, Edem2, Chst14, Dusp4, Tanc1, Snx8, Grn, Usp27x, Dzip1, Fam110a, Heatr5a, Procr, Rars1, Plcb4, Ogdh, Speg, Pea15a, Nfatc1,
Styk1, Ctnnbip1, Ezr, Rprd1b, Rflnb, Spdl1, Fam91a1, Egfr, Mfsd11, Slc4a4, Dmwd, Plin3, Nedd4l, Nol4l, Dock1, Abl1, Fmn1, Eif2ak4, Abhd2, Agrn, Chd6, Hunk, Smtn, Chml, Rfc2,
Eif2s2, Mtcl1, Ctnna1, Cyp26a1, Chp1, Pcdhgc3, Tnfaip3, B3glct, Lacc1, Arhgap1, Itpr3, Rassf2, Ercc6l, Ccdc136, Mboat2, Sltm, Brap, Sox11, Slc25a12, Rab22a, Svep1, Stard7, ZNF7, Lgr4, Adgra3,
Ehd4, Chaf1a, Crim1, Dsn1, Pdpn, Ripor1, KIAA1217, Ncoa6, Eif3m, Col5a1, Sox12, Creld1, Sardh, Rbbp8, Prelid3a, Socs7, Trim37, Itpripl2, Utrn, Basp1, Zbtb4, Ndufa8, Pmepa1, Colec12, Ccdc85c,
Arap3, Rnf14, Ankrd50, Lzts3, Dusp6, Chd3, Haus7, Trpc4ap, Mtmr4, Arhgef17, Mprip, Eml6, Stk35, Ext2, Fech, Actr1a, Sms, Dip2a, Txnip, Gabbr1, Cdin1, Col4a1, Ptgis, Ehd2, Plekha6,
Jup, Bub1b, Gba1, Epb41l3, Rbm10, Spaca6, Coro1c, Pnpt1, Becn1, Psmd13, Mlec, Sptbn1, Igsf9, Sord, Aif1l, Aldoa, Ptpn1, Fgfr2, Rilpl1, Tinagl1, Cdc37, Antxr2, Myrf, Plcl1, Gprc5a,
Samhd1, Hdac6, Por, Ctsa, P4ha2, Tcp11l1, Inppl1, Syne2, Sppl3, Caprin1, Ccdc9b, Lmtk3, Stxbp1, Nxt1, Cnn2, Trim44, Anxa5, Inafm2, Sos1, Cdk12, Acsbg1, Camk2g, Atp1b1, Fanci, Rapgef1,
Msh6, Col1a1, Exosc9, Bahd1, Sec61a2, Wasf1, Col4a2, Muc16, Ralgapb, Zfyve19, Gns, Mfsd1, Srrt, Dnaaf9, Gtf2f1, Zscan29, Foxm1, Kif22, Vcl, Actn1, Upk1b, Ghrl, Pfn1, Tomm34, Tent5b,
Aldh9a1, Phf20, Calu, Lats2, Ddr1, Cdon, Zfand2a, Elf4, Ttyh3, Pigt, Sgk1, Sap130, Nubp2, Sh3pxd2b, Heatr5b, Eif6, Tmed4, Lrwd1, Erp29, Dbndd2, Bub1, Bmper, Sytl2, Acox1, Cds2,
Itpa, Dnajc5, Tctn2, Bmp4, Aldh1b1, Shroom4, Msln, Ttc8, Kif5c, Mbd1, Mrpl45, Als2cl, Ttl, Cep152, Grem1, Ralgps2, Trip6, Pacs1, Smarcc2, Arhgap23, Rad51, Ccdc34, F11r, Ppp2r5d, Tgfbr2,
Cchcr1, Trim25, Slc5a7, B4galt5, Asphd2, Ttc17, Knstrn, Bcl2l1

Down-regulated or lower (1183):
Tomm5, Ints11, Pcdh19, Mpc1, Slc38a2, Ybx3, Ddx39b, Selenow, Ppip5k2, Dimt1, Abcc4, Sae1, Sdf4, Nrg1, S1pr1, Rfwd3, Eda2r, Afap1l2, Hmgn1, Ecm1, Psmc2, Sox21, Trim32, Nupr1, Ankrd11,
Bag1, Desi1, Ppwd1, Airim, Foxj3, Cast, Eif4e2, Cox7c, Ostf1, Gbe1, Tma16, Gpr176, Usf3, Dcun1d2, Meis1, Ddr2, Rbpj, Prmt7, Stard3nl, Nfatc3, Fam193b, Prdx2, Hgh1, Prpf38a, Sqle,
Ddost, Tbcd, Paip2b, Txndc12, Zmiz1, Szrd1, Esco2, Rps6, Cyb5b, Sec16b, Rpl7, Cep85, Col1a2, Vldlr, Acsf3, Ereg, Slc7a5, Rcc2, Pdcd11, Idh3g, Slc48a1, Wwp2, Ift46, Afg2a, Arfrp1,
Ctsl, Dock7, Fbn1, Arhgef10l, pc, Pafah1b2, Ddx42, Gli3, Zfyve9, Acp6, Slc6a9, Txlna, Sfpq, Mrpl13, Metap1, Rpl15, Eaf1, Ddb1, Cfap20, Rpl36a, Bmal1, Rad23b, Rraga, Minpp1, R3hdm2,
Dip2c, Aars1, Lsg1, N4bp1, Chrac1, Nop58, Zfp593, Tcf19, Lamtor3, Tbc1d8b, Rfesd, Avil, Eps8l2, Atf4, Stat3, Rps28, Chi3l1, Imp3, Psat1, Sec24d, Sars1, Cited2, Lcn2, Ros1, Rragc,
Sdcbp, Nop16, Inip, Steap3, Ptpn3, Cspg4, Khnyn, Pdcl3, Slit2, Cetn3, Utp25, Dis3, Arhgef11, Rnf149, Hmga1, Rpl35a, KIAA1614, Atxn1, Fam120a, Loxl1, Prkaca, Pdlim1, Mlkl, Col2a1, Cth,
Zcchc24, Agtpbp1, Mtap, Cdh11, Supt16, Sepsecs, Ddit3, Rpl28, Rbis, Cdkn1a, Ezh1, Stard5, Rtkn, G6pdx, Fas, Tcf12, Me1, Smim7, Ackr3, Itfg2, Sf3b3, Dhx38, Ppan, Abhd5, Mrto4, Mtnr1b,
Smu1, Ppp2r2a, Atp2a3, Usp48, Ipo13, Sestd1, Lrig1, Nbn, Xpo4, Gtf2b, Esd, Aimp1, Osbpl6, Mapk1, Irx1, Auh, Zfp346, Mrps27, Rsrp1, Lef1, Pou6f1, Igfbp4, Phldb1, Zdhhc3, Herpud1,
App, Mbnl3, Pik3r1, Prxl2c, Prrx1, Pcm1, Leo1, Arl15, Eif5, Nsd3, Sash1, Rpl9, Ascc2, Lpcat1, Paxbp1, Snrnp40, Anxa2, Polr2m, Snx33, Gnpat, Lss, Fbxl2, Sf3b1, Serpine2, Rps8,
Rrp12, Sox2, Pcgf6, Rps4x, Tfrc, Snx18, Nol8, Lztr1, E2f2, Tmem176b, Ubxn1, Dnttip2, Chtop, Slc7a1, Lgals3, Cept1, Plekha3, Carf, Msl3, Saraf, Josd2, Mmachc, Brd9, Ngdn, Rps25,
Pck2, Tlk2, Ndufa13, Stbd1, Pfn2, Kpna6, Cdc16, Atg3, Rabggtb, Rnf213, Notch2, Mmp2, Ctps1, Phf19, Tsc22d3, Yars1, Ehbp1l1, Inpp5b, Ube2j1, Rnf130, Pbrm1, Rbfox2, Mtr, Gpnmb, Champ1,
Zdhhc8, Actr3, Ggh, Prdx5, Etfa, Tmem268, Riok1, Rab6b, Myo10, Zfyve16, Fbxo42, Ahcy, Nfkb1, Map2k7, Hmgn2, Klf4, Adgrl2, Clspn, Gnb1, Cry2, Nkapd1, Higd1a, Lif, Ghitm, Mknk1,
Cpsf7, Arhgap32, Crebrf, Pdpr, Ndufs4, Fstl1, Thrap3, Dnajc11, Rexo2, Aco1, Kars1, Irx2, Ncdn, Fkbp8, Skic3, Mrpl49, Ino80d, Pum3, Ifrd1, Pccb, Gcnt1, Btf3l4, Psme3ip1, Myo1b, Junb,
Hebp1, Eif2b3, Myo9a, Arhgef9, Nsa2, Brd2, Niban2, Adamts14, Slc16a1, Zfp740, Heatr3, Ivns1abp, Cachd1, Faf1, Dus2, Pkd2, Ywhae, Foxo3, Naa16, Nfix, Dcaf10, Got1, Mphosph6, Cnbp, Fam168b,
Trp53, Mthfr, Hivep3, Cd47, Prps1, Lrrk2, Snx5, Nol6, Efcab14, Psap, Cdca7, Pkm, Gnl3, Yrdc, Kif13a, Ppic, Tmem45a, Gtf2h5, Ddx46, Prkar2a, Ubr5, Plpp5, Vps4b, Foxd1, Nob1,
Rab2b, Alyref, Eps15, Ssr4, Dhx29, Wdr75, Ddx21, Klf7, Tti2, Epm2aip1, Cdc42se1, Adpgk, Rbm39, Cops5, Pcbp1, Ciapin1, Mtf1, Srsf3, Mvb12a, Lmo4, Osgin2, Psme3, Prelid1, Sdha, Lyrm4,
Foxc2, Ank2, Btg1, Ost4, Arap2, Slc20a2, Hdgfl3, Ccdc50, Slc19a1, Gnl2, Hyou1, Gpt2, Cc2d1b, Vcan, Arhgef7, Timp3, Parvb, Plekhm2, Dbt, Nop9, Ern1, Smc2, Vegfa, Erlin1, Ifrd2,
Gadd45a, Pla2g12a, Rnf166, Tnfrsf1b, Zzz3, Mreg, Tex30, Hoxa3, Lgals8, Ftsj3, Ecpas, Zmym6, Hnrnpk, Rgs2, Slc7a11, Slc25a37, Surf2, Mfsd2a, Glrx, Stambpl1, Map1b, Senp6, Ube2l3, Calr, Tef,
Ddi2, Sh3pxd2a, Scamp1, Smad1, Vgll3, Maz, Lurap1l, Adipor2, Kdm5c, Glg1, Stard13, Slc7a6os, Dclk1, Wdr41, Ogfod1, Zc3hav1, Nadk, Ing3, Atp6v1g1, Mllt11, Eif4b, Slc30a5, Xrcc5, Ccdc124, Mapk12,
Utp4, Sinhcaf, Prmt3, Coq3, Hdac4, Polr2c, Psip1, Gfra1, Abcb1b, Nfx1, Coprs, Map7d1, Clptm1l, Rab24, M6pr, Golga7, Yeats2, Tiparp, Atl3, Eif4g1, Mbtps2, Uhrf2, Lhfpl3, Phf1, Pdzd11,
Adh7, Setdb1, Mycbp2, Zc3h6, Med8, Mapk6, Htra1, Bbc3, Atp11a, Pomgnt1, Ets2, Pycr1, Pdhb, Smim20, Ndufaf4, Nedd4, Pole3, Mterf3, Hnrnpa0, Rbbp4, Xdh, Prune2, Gpr137b, Ddx28, Mitf,
Cul5, Mrpl30, Rpl24, Pard3, Rpl32, Nacc1, Smarca5, Pgam1, Pdk1, Gpat4, Anp32b, Rela, Ahi1, Cdk10, Nsmaf, Gdi2, Capzb, Slc1a5, Ctu2, Wipf1, Prpf38b, Nfkbia, Srebf2, Syne1, Ddx10,
Orc3, Tra2b, Rad23a, Traf1, Ripk2, Rpl4, Hnrnpa1, Nrdc, Srsf4, Tdp2, Runx3, Tbx15, Actr8, Ice2, Nfia, Dnph1, Bop1, Tars1, Elp3, Dst, Ctsf, Cln5, Alg2, Synj2, Tdg,
Ipo9, Cap1, Fndc3a, Rnf20, Wdr59, Rarg, Akr1b1, Creb5, Npm3, Glud1, Tbce, Eri3, Pnrc2, Tmem154, Rpf1, Cdh6, Wdr83, Lamp1, Ncam1, Slc18a1, Rpl31, Exosc1, Zbtb17, Tubgcp3, Wars2,
Agk, Eif4ebp1, Phactr4, Dnaja3, Fyn, Usp24, Adamtsl5, Ubxn7, Arnt, Jmjd6, Cdc42, Vps13d, Srm, Maco1, Btbd9, Rps15, Mak16, Rab2a, Rbms3, Ttc39c, Adamts1, Epb41l1, Cdkn2aip, Ndufb8, Zdhhc4,
Naa15, Smc3, Rwdd4a, Xrcc6, Rcc1, Gtpbp2, Glis2, Rars2, Hivep1, Glt1d1, Pbk, Arhgef3, Anxa4, Camk1d, Fam114a2, Psmd2, Unk, Ift172, Tubb3, Itgb5, Plaa, Msx1, Ntn1, Cdk11b, Psmb2,
Ap2m1, Nup153, Spen, Emx2, Mrpl35, Txn2, Mtbp, Rer1, Srek1, Sun2, Rad18, Aim2, Arhgef2, Amigo1, Rpl11, Adat1, Nrn1, Zfp280d, Abcf3, Gigyf2, Rsrc1, Lyrm9, Sdad1, Nrp2, Atp6v0d1,
Ndfip2, Rps27a, Tab1, Card6, Cmss1, Ptpn13, Pnrc1, Wars1, Snd1, Dagla, Plk2, Ubr4, Abitram, Cx3cl1, Ybx1, Pak1ip1, Gspt1, Ube3c, Imp4, Them4, Cop1, Aarsd1, Gatc, Hax1, Dhfr,
Mcm3, Atp2c1, Ero1a, Setd7, Eif4g3, Tmem234, Rpa3, Capg, Pogk, Tmem181a, Marchf5, Tra2a, Gfod1, Myc, Proser1, Ube2g2, Nek9, Cep78, Rnf38, Gphn, Fam162a, Trit1, Kansl2, Tgfbr3, Eya3,
Rnf220, Eif5b, Stk25, Slc35e1, Gabpb2, Sigmar1, Irx5, Thyn1, Kitl, Nr1d2, Bcl7b, Sec14l1, Rnf11, Usp1, Hivep2, Ppp3ca, Bnip1, Rab23, Cntnap1, Ganab, Upf1, Zic1, Nr2c2ap, Slc52a2, Cdk5rap2,
Tpm4, Wdr12, Tm2d1, Eif1ad, Abraxas1, Pigl, Arl2bp, Cdkn2c, Ddx18, Nqo1, Isg20l2, Lsm1, Otud6b, Nfe2l1, Anapc16, Rps23, Cct8, Usp37, Polr3d, Ugcg, Cox7a2, Cdk4, Gja1, Osmr, Fmn2,
Tnpo2, Taf5l, Pkn1, Rpl13a, Eef2, Nfib, Adprh, Clcn3, Nlrc5, Egln1, Gxylt2, Ppie, Trmt112, Gtpbp4, Heatr1, Cul4a, Rnf4, Ubqln1, Ranbp1, Fto, Mcur1, Taf12, Vps35, Arf4, Chka,
Bcl10, Rhoa, Eloa, Fdft1, Nde1, Tnip1, Tdrd3, Pum1, Gatad2a, Daglb, Arhgdia, Taf2, Tnfaip2, Ndufs6, Thoc6, Hmox1, Txndc9, Rnf13, Stmn1, Jak1, Nktr, Cyp7b1, Osbpl9, Nop2, Eef1g,
Got2, Sdhb, Prpsap2, Ube4b, Sema3c, Mecr, Foxp1, Eif4e, Dync2h1, Kdm7a, Tulp4, Dcaf1, Slc3a2, Tstd2, Hp1bp3, Serpine1, Bend4, Pfkl, Csnk2a2, Noc2l, Armcx2, Nfyc, Slc31a1, Tcf25, Ppp1r8,
Bap1, Rnf44, Orc2, Ankrd13c, Gmcl1, Ier3, Son, Mbtps1, Pabpc4, Dcn, Smarca2, Tecr, Col6a3, Ube2r2, Mtrr, Jun, Trim27, Zdhhc1, Rnase4, Fut9, Rbbp7, Wdr77, Msmo1, Meaf6, Mtfr1,
Haus6, Nsun2, Vps72, Glo1, Nol11, Clic4, Uimc1, Acat1, Phc2, Tkt, Dnajc13, Ttc4, Zbtb8os, Slc39a14, Repin1, Smarcc1, Exoc3, Penk, Smad5, Abcc1, Rap1gds1, Ncbp1, Foxo1, Bcat1, Rrm1,
Gars1, Psmd7, Prkaa2, Kdm4a, Hdgf, Zfp91, Emilin1, Nop10, Wasf2, Armcx4, Avpi1, Usp15, Pgd, Fem1a, Lsm4, Cct6a, Rpl37a, Mapk1ip1l, Stil, Rpa2, Kdm2a, Akt2, Trappc5, Nol9, Akr1a1,
Ldha, Ipo11, Rere, Jmy, Slc35g1, Sfxn1, H1f0, Piezo1, Rev1, Anp32e, Mmp16, Necap2, Zfp639, Dpy19l1, Nab1, Rps9, Aldh18a1, Eif5a, Tgm2, Fosl2, Osgep, Miga1, Tmem167, Iars1, Rptor,
Sgtb, Ptdss1, Mettl3, Atp13a1, Sntb2, Ahr, Slc25a39, Msh3, Srp68, Mcm5, Gramd4, Slc25a51, Zdhhc9, Rab8a, Mat2a, Wdr83os, ZNF605, Atic, Polr2h, Gnpnat1, Slc38a7, Ssr1, Cacna1c, Kpna1, Slc35a1,
Nsun4, Elovl1, Farsb, Colgalt1, Tns2, Hnrnpc, Rfx7, Vwf, Hspa5, Ehd1, Nfil3, Tfap4, Ca6, Atp6v1b2, Emp2, Pdxk, Mdn1, Ier2, Cnot1, Gorasp2, Asns, Lhfpl2, Srgap3, Klhdc4, Vamp4,
Angptl6, Blmh, Rxrb, Rnf157, Rsl1d1, Tcea1, Bltp1, Nnt, Baiap2, Rlf, Smndc1, Cherp, Arf1, Nmd3, Pan2, Cops7a, Atf3, Ap1g1, Ercc5, Pgk1, Tgs1, Coq9, Gabarapl1, Hspd1, Dab2,
Epb41, Loxl4, Zc3h18, Wdr70, Acin1, Stoml2, Entpd5, Adh5, Tarbp1, Il6st, Akna, Rhbdd1, Rpl18a, Cdv3, Arhgap28, Lox, Noc3l, Bag2, Smim13, Luzp1, Fbxo8, Rusc2, Atp5pb, Plxna3, Eprs1,
Ythdf2, Ak4, Ufl1, Mllt3, Faxc, Gramd1b, Odc1, Mark2, Rpl22, Rps24, Ptp4a3, Wls, Ensa, Id3, Ppp1r15b, Cp, Tdrkh, Gdnf, Laptm4a, Rbm19, Glul, Elovl4, Pros1, Ndrg1, Drg1, Arrdc3,
Mif, Rpsa, Prkacb, Rtraf, AU040320, Pbxip1, Pdzd8, Ddit4, Atp5if1, Prep, Abce1, Xpo7, Fdps, Slc7a6, Gypc, Mthfd2, Slc16a10, Txn1, Pcbp2, Slc6a8, Gdi1, Lrrc8b, Rigi, Cln8, Serpinf1,
Rbm4, Xrcc4, Hapln4, Leprotl1, Tmem222, Fbxo10, Thumpd3, Phactr2, Nid1, Dync1li2, Scmh1, Nolc1, Wdr3, Gng5, Tgfbrap1, Zfp706, Mthfsd, Sugp2, Morc4, Dync1li1, Zfp36l1, Sugp1, Cmpk1, Xpot, Bzw2,
Tbck, Tm9sf2, Ubap2, Pitrm1, Trps1, Rps26, Prdx1, Virma, Ice1, Pop1, Ctbp1, Angptl2, Rbm12b1, Tmem161b, Ss18l2, Tbc1d9, Rpl8, Hhipl1, Acad9, Zfp523, Srrm1, Ccdc127, Aldh1l2, Arl6ip5, Ptp4a2,
Tbx18, Nckap5, Stau2, Aptx, Morc3, Morf4l1, Apobr, Suclg2, Stk40, Glyr1, Slc25a4, Cyb5r1, Abca9, Tfdp1, Gclc, Btf3, Slc2a1, Grem2, Sod3, Sqstm1, Msn, Vdac3, Dnajc8, Zbtb25, Dock9,
Rnd1, Baz1b, Narf, Oxsr1, Nip7, Wdhd1

Study: GSE125782
